Organism: Homo sapiens
Source: Harmonizome dataset LINCS L1000 CMAP Signatures of Differentially Expressed Genes for Small Molecules
Set type: small molecule perturbation
Association: gene-small molecule associations by differential expression of gene following small molecule perturbation
Measurement: gene expression by L1000 assay

Increased expression (99):
- 1060P11.3
- ADD3 (adducin 3)
- ALB (albumin)
- ALDOC (aldolase, fructose-bisphosphate C)
- ALOX5AP (arachidonate 5-lipoxygenase activating protein)
- ARHGEF18 (Rho/Rac guanine nucleotide exchange factor 18)
- BIK (BCL2 interacting killer)
- BLNK (B cell linker)
- BNIP3L (BCL2 interacting protein 3 like)
- BTK (Bruton tyrosine kinase)
- C1QA (complement C1q A chain)
- C1QB (complement C1q B chain)
- CA2 (carbonic anhydrase 2)
- CALM1 (calmodulin 1)
- CCNG2 (cyclin G2)
- CD22 (CD22 molecule)
- CD24 (CD24 molecule)
- CD52 (CD52 molecule)
- CD72 (CD72 molecule)
- CD9 (CD9 molecule)
- CHI3L1 (chitinase 3 like 1)
- CITED2 (Cbp/p300 interacting transactivator with ED-rich tail 2)
- CKB (creatine kinase B)
- CORO1A (coronin 1A)
- CXCL13 (C-X-C motif chemokine ligand 13)
- CXCL14 (C-X-C motif chemokine ligand 14)
- CYB5R1 (cytochrome b5 reductase 1)
- DHRS2 (dehydrogenase/reductase 2)
- DIPK1A (divergent protein kinase domain 1A)
- DNAJB1 (DnaJ heat shock protein family (Hsp40) member B1)
- EFHD1 (EF-hand domain family member D1)
- EZR (ezrin)
- FABP1 (fatty acid binding protein 1)
- FOXO4 (forkhead box O4)
- GAGE3
- GARRE1 (granule associated Rac and RHOG effector 1)
- GAS6 (growth arrest specific 6)
- GRN (granulin precursor)
- GUSBP11 (GUSB pseudogene 11)
- HMGCS1 (3-hydroxy-3-methylglutaryl-CoA synthase 1)
- HSBP1 (heat shock factor binding protein 1)
- HSPA2 (heat shock protein family A (Hsp70) member 2)
- HTRA1 (HtrA serine peptidase 1)
- IDI1 (isopentenyl-diphosphate delta isomerase 1)
- IFI27 (interferon alpha inducible protein 27)
- IGFBP5 (insulin like growth factor binding protein 5)
- IGHM (immunoglobulin heavy constant mu)
- IGKV1-5 (immunoglobulin kappa variable 1-5)
- IGKV4-1 (immunoglobulin kappa variable 4-1)
- IGLV2-23 (immunoglobulin lambda variable 2-23)
- ISG15 (ISG15 ubiquitin like modifier)
- KCTD5 (potassium channel tetramerization domain containing 5)
- LGALS4 (galectin 4)
- LIMA1 (LIM domain and actin binding 1)
- MT1E (metallothionein 1E)
- MT1F (metallothionein 1F)
- MT1G (metallothionein 1G)
- MT1H (metallothionein 1H)
- MT1HL1 (metallothionein 1H like 1)
- MT1X (metallothionein 1X)
- MT2A (metallothionein 2A)
- MUC2 (mucin 2, oligomeric mucus/gel-forming)
- NEU1 (neuraminidase 1)
- NOSIP (nitric oxide synthase interacting protein)
- NR2F6 (nuclear receptor subfamily 2 group F member 6)
- PBXIP1 (PBX homeobox interacting protein 1)
- PCK1 (phosphoenolpyruvate carboxykinase 1)
- PEG10 (paternally expressed 10)
- PEG3 (paternally expressed 3)
- PLA2G15 (phospholipase A2 group XV)
- PNMA2 (PNMA family member 2)
- RAB11FIP1 (RAB11 family interacting protein 1)
- RAP1GAP (RAP1 GTPase activating protein)
- RAP2A (RAP2A, member of RAS oncogene family)
- RARRES2 (retinoic acid receptor responder 2)
- RFTN1 (raftlin, lipid raft linker 1)
- RHOB (ras homolog family member B)
- RIMS3 (regulating synaptic membrane exocytosis 3)
- RUBCNL (rubicon like autophagy enhancer)
- SCG5 (secretogranin V)
- SCGB1D2 (secretoglobin family 1D member 2)
- SCGB2A2 (secretoglobin family 2A member 2)
- SGK1 (serum/glucocorticoid regulated kinase 1)
- SKAP2 (src kinase associated phosphoprotein 2)
- STK38 (serine/threonine kinase 38)
- STX7 (syntaxin 7)
- TAX1BP1 (Tax1 binding protein 1)
- TCL1A (TCL1 family AKT coactivator A)
- TFF3 (trefoil factor 3)
- THY1 (Thy-1 cell surface antigen)
- TIMP3 (TIMP metallopeptidase inhibitor 3)
- TMEM176B (transmembrane protein 176B)
- TRIL (TLR4 interactor with leucine rich repeats)
- TSPAN13 (tetraspanin 13)
- TUBA1A (tubulin alpha 1a)
- TUBB2A (tubulin beta 2A class IIa)
- WIPI1 (WD repeat domain, phosphoinositide interacting 1)
- XIST (X inactive specific transcript)
- ZNF91 (zinc finger protein 91)

Decreased expression (109):
ABCC4, ABCE1, ADCY3, AKR1B10, AKR1C1, AKR1C2, AKR1C3, ALDH1A1, ALDH3A1, ANP32B, ARHGEF2, ARPP19, BEX3, BHLHE41, C6orf62, CBR3, CNIH1, CSGALNACT1, CXCL8, CYP1B1, DCTD, DDX3Y, DKK1, DUSP4, ECPAS,
EIF1AY, EMP1, EMP3, F12, FIS1, FOSL1, FRZB, GABPB1, GALNT7, GPX2, HACD1, KANK1, KDM5D, KEAP1, KLF4, KLK2, KRT13, KRT5, KRT6A, KRT6B, KYNU, LAMC1, LSM6, LTF, MAFF,
MAPK6, MET, MGST2, MLLT11, MRPS30, MSMB, MTA1, MYH11, NBN, NETO2, NFKBIA, NKX3-1, NME4, NSMAF, NUP62, PARP2, PARVB, PFN2, PGD, PIR, PRMT1, PRNP, PRR7, PSCA, PTPN12,
PTX3, RCN1, RPL36AL, RPP25, S100A2, SERPINB5, SFN, SLC25A15, SLC35F2, SLC7A11, SORBS2, SORD, SPRY2, SRC, SRGN, SUV39H1, TCERG1, TIMM9, TLCD3A, TM4SF1, TNFAIP2, TRIM16, TRIP6, TSKU, TSPAN8,
TSPYL5, TXN, UBE2E3, UBE3C, USP22, VANGL1, WSB2, YBX3, ZIC1

Gene set: BRD-A19037878_trichostatin A_NCIH596_6.0_h_10.0_um
